Organism: Homo sapiens
Source: Enrichr library LINCS L1000 Chem Pert
Set type: genes differentially expressed after treatment with a drug or compound
Resource: https://clue.io/

Up-regulated or higher (51):
- TBXA2R (thromboxane A2 receptor)
- HUS1 (HUS1 checkpoint clamp component)
- ITIH3 (inter-alpha-trypsin inhibitor heavy chain 3)
- PTPN2 (protein tyrosine phosphatase non-receptor type 2)
- KIF17 (kinesin family member 17)
- MEIS3P1 (Meis homeobox 3 pseudogene 1)
- APOOL (apolipoprotein O like)
- ZWILCH (zwilch kinetochore protein)
- ATP6V0A1 (ATPase H+ transporting V0 subunit a1)
- IFNGR1 (interferon gamma receptor 1)
- RRP12 (ribosomal RNA processing 12 homolog)
- KNG1 (kininogen 1)
- CAPN10 (calpain 10)
- ELF5 (E74 like ETS transcription factor 5)
- ZXDC (ZXD family zinc finger C)
- ASPN (asporin)
- PARM1 (prostate androgen-regulated mucin-like protein 1)
- NPR1 (natriuretic peptide receptor 1)
- NBR1 (NBR1 autophagy cargo receptor)
- TEF (TEF transcription factor, PAR bZIP family member)
- PRPF18 (pre-mRNA processing factor 18)
- ZSCAN5A (zinc finger and SCAN domain containing 5A)
- MTMR7 (myotubularin related protein 7)
- ZSWIM1 (zinc finger SWIM-type containing 1)
- DTNA (dystrobrevin alpha)
- HSPG2 (heparan sulfate proteoglycan 2)
- IGF1R (insulin like growth factor 1 receptor)
- MVB12B (multivesicular body subunit 12B)
- HAVCR1 (hepatitis A virus cellular receptor 1)
- ITGBL1 (integrin subunit beta like 1)
- NCR3 (natural cytotoxicity triggering receptor 3)
- KNOP1 (lysine rich nucleolar protein 1)
- CEP104 (centrosomal protein 104)
- ARPC2 (actin related protein 2/3 complex subunit 2)
- ITPR1 (inositol 1,4,5-trisphosphate receptor type 1)
- SLC30A3 (solute carrier family 30 member 3)
- TIMM17B (translocase of inner mitochondrial membrane 17B)
- BIN3-IT1 (BIN3 intronic transcript 1)
- ITGB2 (integrin subunit beta 2)
- IGHMBP2 (immunoglobulin mu DNA binding protein 2)
- COX7A2 (cytochrome c oxidase subunit 7A2)
- ZNF148 (zinc finger protein 148)
- SYTL2 (synaptotagmin like 2)
- ITGA4 (integrin subunit alpha 4)
- NRXN2 (neurexin 2)
- NRG1 (neuregulin 1)
- TBC1D1 (TBC1 domain family member 1)
- KCNF1 (potassium voltage-gated channel modifier subfamily F member 1)
- PPP2R5D (protein phosphatase 2 regulatory subunit B'delta)
- KRT19P2 (keratin 19 pseudogene 2)
- PLEKHH3 (pleckstrin homology, MyTH4 and FERM domain containing H3)

Down-regulated or lower (54):
- APOE (apolipoprotein E)
- BFAR (bifunctional apoptosis regulator)
- APC2 (APC regulator of Wnt signaling pathway 2)
- DNAJC4 (DnaJ heat shock protein family (Hsp40) member C4)
- ABCF3 (ATP binding cassette subfamily F member 3)
- MTCL1 (microtubule crosslinking factor 1)
- PAK4 (p21 (RAC1) activated kinase 4)
- ST3GAL6 (ST3 beta-galactoside alpha-2,3-sialyltransferase 6)
- MYL9 (myosin light chain 9)
- CEACAM5 (CEA cell adhesion molecule 5)
- ACRV1 (acrosomal vesicle protein 1)
- ITGB3 (integrin subunit beta 3)
- SPP1 (secreted phosphoprotein 1)
- AMZ2 (archaelysin family metallopeptidase 2)
- KPLCE (KPRP N-terminal and LCE C-terminal like protein)
- CTDP1 (CTD phosphatase 1)
- PHC1 (polyhomeotic homolog 1)
- CYP2A7 (cytochrome P450 family 2 subfamily A member 7)
- AFF1 (ALF transcription elongation factor 1)
- ICAM3 (intercellular adhesion molecule 3)
- PRKAR1B (protein kinase cAMP-dependent type I regulatory subunit beta)
- ALDH18A1 (aldehyde dehydrogenase 18 family member A1)
- CEP83 (centrosomal protein 83)
- CDKN1B (cyclin dependent kinase inhibitor 1B)
- CD81 (CD81 molecule)
- DYNC2LI1 (dynein cytoplasmic 2 light intermediate chain 1)
- NR2F6 (nuclear receptor subfamily 2 group F member 6)
- PNLIPRP2 (pancreatic lipase related protein 2 (gene/pseudogene))
- DLEC1 (DLEC1 cilia and flagella associated protein)
- CLN3 (CLN3 lysosomal/endosomal transmembrane protein, battenin)
- TBC1D9B (TBC1 domain family member 9B)
- AMT (aminomethyltransferase)
- CIB2 (calcium and integrin binding family member 2)
- CTDSP1 (CTD small phosphatase 1)
- ADAM18 (ADAM metallopeptidase domain 18)
- PMPCA (peptidase, mitochondrial processing subunit alpha)
- HCG4 (HLA complex group 4)
- ADRB3 (adrenoceptor beta 3)
- ARHGAP15 (Rho GTPase activating protein 15)
- CENPM (centromere protein M)
- CD7 (CD7 molecule)
- DCAF15 (DDB1 and CUL4 associated factor 15)
- ARRB2 (arrestin beta 2)
- ARHGAP25 (Rho GTPase activating protein 25)
- RARB (retinoic acid receptor beta)
- ALX3 (ALX homeobox 3)
- FLJ42627 (uncharacterized LOC645644)
- ABCA2 (ATP binding cassette subfamily A member 2)
- NTRK2 (neurotrophic receptor tyrosine kinase 2)
- CD33 (CD33 molecule)
- CSF2RA (colony stimulating factor 2 receptor subunit alpha)
- RETREG2 (reticulophagy regulator family member 2)
- CD69 (CD69 molecule)
- ALDH6A1 (aldehyde dehydrogenase 6 family member A1)

Set: CPC015 ASC 24H-vinblastine sulfate-10.0
